Set: AA-49-BD04_0.1uM
Species: Homo sapiens
Database: Harmonizome dataset NIBR DRUG-seq U2OS MoA Box Gene Expression Profiles
Description: Dose=0.1uM, Purvalanol A, CDK1/Cyclin B Inhibitors;Dual-Specificity Tyrosine-(Y)-Phosphorylation Regulated Kinase (DYRK) Inhibitors;CDK2/Cyclin A Inhibitors;CDK4/Cyclin D1 Inhibitors;CDK2/Cyclin E Inhibitors;CDK5 Inhibitors targeting CHUK, CCNA1, CCNB2, CCNE2, CCNB3 (Novartis, 456214)
Link: https://pubchem.ncbi.nlm.nih.gov/compound/456214
Set type: drug perturbation
Association: gene-drug perturbation associations by differential expression of gene following drug perturbation
Measurement: gene expression by RNA-seq

Decreased expression (1):
RBPJ
